Gene list: LJP006 SKBR3 3H-dasatinib-10
Species: Homo sapiens
Database: Enrichr library LINCS L1000 Chem Pert
Set type: genes differentially expressed after treatment with a drug or compound
Resource: https://clue.io/

Up-regulated or higher (18):
- PEG3 (paternally expressed 3)
- ARG2 (arginase 2)
- DSP (desmoplakin)
- TARBP1 (tRNA guanosine 2 -O-methyltransferase TARBP1)
- SYNM (synemin)
- ITM2C (integral membrane protein 2C)
- QPCT (glutaminyl-peptide cyclotransferase)
- TUBB2A (tubulin beta 2A class IIa)
- CLIC3 (CLIC family member 3)
- GRB14 (growth factor receptor bound protein 14)
- PLEKHA5 (pleckstrin homology domain containing A5)
- BPTF (bromodomain PHD finger transcription factor)
- SOBP (sine oculis binding protein homolog)
- WNK1 (WNK lysine deficient protein kinase 1)
- BPHL (biphenyl hydrolase like)
- TMT1A (thiol methyltransferase 1A)
- FMOD (fibromodulin)
- COL4A3 (collagen type IV alpha 3 chain)

Down-regulated or lower (41):
CDH6, CLEC2B, CNN3, COX7A2, COX7B, CXCL8, DCK, DDX17, EFNB2, EVI2A, F2RL1, F3, FABP5, FOLR1, GNG11, HBB, HES1, HINT1, IER3, IFI27, JADE2, JMJD6, LAPTM4B, MCUR1, MYLK,
RBP1, RGCC, S100A2, SAMSN1, SELENOW, SERPINE1, SKP1, SLC2A5, SLIRP, SNAP25, SNCA, SORL1, THBS1, TSKU, WFDC2, YTHDF1
